Organism: Homo sapiens
Source: Harmonizome dataset CM4AI KOLF21J CRISPRi Gene Perturbation Atlas
Set type: gene perturbation
Association: gene-gene perturbation associations by differential expression of gene A following perturbation of gene B
Measurement: gene expression by RNA-seq

Increased expression (231):
PRSS53, DNAI7, BGN, AANAT, ASIC1, XKRX, LRRC19, CFAP47, ADAMTS15, CYP2E1, RSPH6A, PEBP4, ADAM20, ADAM2, ADRA1D, MYH13, PRSS3, ACOT1, PAX7, KLHDC1, RASSF5, ITGA11, H2BC13, TMEM255B, CEND1,
CALML6, ATP1A4, ABI3, CA7, FGF21, CHRNG, GPR55, NKAPL, NLRP10, FOLR1, CAPN14, S1PR1, TMEM72, OR2A5, DDX47, TAS2R5, TMPRSS11E, OASL, NDST4, SLC9C2, HPCAL4, SLC16A6, PAX3, SCNN1G, UCP3,
GJB3, UMOD, SSTR1, WNT3A, ARSF, PCDHB1, EPPIN, KCNJ5, REN, DUSP9, KLRK1, LYVE1, TFPI, LOC124900192, G6PC1, GBP4, VGLL2, PDF, ADRB3, ASB9, DOK7, XKR3, LY6K, MATCAP2, GARIN1A,
ACKR5, SAXO5, SPMIP9, EXOC1L, NOTCH2NLB, H2BK1, C20orf204, STPG3, MEIOSIN, UGT2B7, ZG16B, HAPLN1, MINDY4B, SCRT1, LRIT3, NPIPB9, LDHAL6A, CLIP4, NXPE4, NXPE1, GZMM, PDE1B, DYNAP, LTA, COX8C,
GPR83, STARD6, CCDC121, MYOG, KCNT1, RSRP1, TEX101, CALHM2, SLC45A1, ZNF843, PTGDR, PTPN22, RFC1, SLCO2B1, CHRM4, MZB1, CEL, CD200R1, FCER1G, AGAP2, CD86, SYNGR4, PRSS33, CHRFAM7A, ERMN,
ADAM9, WFDC9, WFDC6, FAM163A, GCOM1, CSTA, LRTM2, NXNL1, NPFFR1, IRGM, AKR1B15, KCNK9, TBXA2R, OR2L3, COL17A1, GALNT15, LY6G5C, EVI2A, OPTC, BTBD17, GAB4, FOLH1, TLDC2, PNLDC1, SERTM1,
LVRN, ADRA2A, C2orf78, RSPH1, ATOH7, NPIPA7, LGR6, DLX4, TSPAN16, NMBR, NLGN4X, NRG4, GH2, SLC38A3, GRM6, CTSF, LY6G6D, SPDEF, CTSO, TAS2R46, TRAF3IP3, SNAP91, ZNF792, TBX19, PRSS48,
LENG1, ADAMTS12, ROR1, PRKCQ, LIG4, CHP2, RCSD1, SPINK1, HHIPL1, ZNF774, HTR3E, EOLA1, IFT172, NLRP7, KHDC4, CYP4X1, SPMIP4, GALNT17, PATJ, ENAH, QKI, PUSL1, NARS2, USH1C, SAMD4B,
EAF1, MAP3K7, HDHD3, ZZZ3, MTCL1, VPS50, ZNF532, MAZ, CREBBP, SETD5, CDC7, MAPK1IP1L, OGA, CSNK1G3, SRGAP3, DLG5, FMNL2, FGF19, EMSY, GCH1, CDH26, ZNF583, ADCY10, SREBF2, FBXO34,
CCT7, TRIP6, SUMF1, RHOU, UNC119, SORBS1

Decreased expression (141):
SCN2A DUSP13B CYB561D1 AP4B1 MT1M ZNF285 TMEM17 MEOX2 MUC6 TGM2 DGAT2 FAM186B UQCR10 DDTL ARMCX5 RUFY4 POU5F1 DNAJB7 GGN APOA1 TBX15 GFAP GYPE C19orf67 SPMIP2
TGFB3 HYKK FRRS1 RLN1 ENPP6 LEMD1 ZNF584 SLC22A8 IGFBP2 RASL11A SMIM18 MYOCOS PSPH INCA1 NPPC SPEF2 ATP5MK GRIN3A RPS26 SLC13A5 H2BC17 PVALEF SLC45A3 PPA1 CNKSR1
TOR1B DAPK3 RPL3 PPP1R37 ATP6AP1 MT1H PITPNM2 SERINC2 BOD1 ZSCAN16 FABP6 TMEM161A MIF4GD HMGB1 RALY FAM89B CHMP2A ZKSCAN1 TMEM109 GUCA1A SFRP5 EXO5 SMC6 PTGES3 KIAA0753
REEP5 CSNK2B MKX DEK APOBEC3D BORA GPAT4 LTBP3 ZNF200 WNT5A BEST4 RAB39B ALDOC UQCRB NELFB PARPBP PPIG CGN PPP1R8 SSTR2 IQCE IFT70A CFAP91 EIF4EBP3 UBE2I
RTN4RL2 TIMM44 RNGTT FSTL5 FOXO6 FLT4 DNAJA2 ARL6IP4 FAM156A WNT3 WLS MYO3B CDK2AP1 EIF1 MAOB CHURC1 ABCD1 ZNF175 VOPP1 PDE6B TNFRSF12A TMEM167B NFATC1 SEMA4G RPL22L1
FKTN C19orf33 THRB RCHY1 RPN1 CCNB1IP1 CFAP95 TMEM209 TMCO4 PSMB6 MGMT CPSF6 RPS21 SARS1 NBPF3 DZIP1

Gene set: PHLDA1
pleckstrin homology-like domain, family A, member 1. This gene encodes an evolutionarily conserved proline-histidine rich nuclear protein. The encoded protein may play an important role in the anti-apoptotic effects of insulin-like growth factor-1. [provided by RefSeq, Jul 2008] (NCBI Entrez Gene Database, 22822)
